Organism: Homo sapiens
Source: CM4AI KOLF21J CRISPRi Gene Perturbation Atlas, Harmonizome

Up-regulated genes (231):
ABCE1, ACER1, ADAM33, ADAM8, ADH1B, ALDOB, ALPG, ANGPTL6, ANXA2R, AQP6, ARFGAP1, ARHGAP20, ARPC1A, ART5, ASCL1, ATP5F1D, ATP5MC1, ATPAF1, BASP1, BIRC3, BMP10, BRMS1, C16orf89, C1QL4, C22orf31,
C5orf46, C7orf57, CALB2, CANT1, CATSPERZ, CBLN3, CCDC142, CD63, CD93, CFAP144, CLEC18B, CNR2, COMTD1, COPS8, COX4I2, CRISPLD2, CROCC2, CSRP2, CST1, CST2, CTH, CTPS1, CTXND2, CWH43, CX3CL1,
CYP2A6, DCTD, DDA1, DEPP1, DLK1, DLX3, DNASE2B, DRD5, DSCC1, DYNC1I1, EN2, ENDOG, EPGN, ERAP2, ESRRA, ESYT2, EXOC1L, FAM153A, FAM156B, FAM180B, FAM237A, FAM3D, FCAR, FCN3, FGF12,
FGF8, FITM1, FJX1, FNDC1, FSHR, GAL3ST2, GARIN1A, GCKR, GIMD1, GJB3, GLRX3, GML, GOLIM4, GPR37L1, GPR75, GRAP2, GRP, GUCY2F, H1-6, H2BC1, HPGDS, HSBP1, IBA57, IFIT2, IGFN1,
IGLL1, IL1R2, IRF5, IRX4, KCNA5, KCNE2, KCNH3, KHDC3L, KIAA0232, KLF1, KLHL15, KLHL41, KRT39, LCT, LGALS2, LRRC25, LRRC46, LRRN4CL, MAB21L2, MAB21L3, MAGEA9, MAN1A1, MAS1, MEIKIN, MNX1,
MORC1, MRPS33, MS4A14, MS4A4E, MTERF2, MUS81, NACA2, NCF1, NCF4, NDFIP1, NHLRC4, NLRP11, NOL7, NPFF, OR14A2, OR4M2, OR52A5, PDCD1LG2, PDIA6, PGC, PIH1D2, PLCL1, PLVAP, PMM1, POF1B,
PRPF3, PTPMT1, PTTG2, R3HDM4, RBM6, RFX6, RGS8, RHOXF2, RHOXF2B, RILP, RNF166, RNF212, RPL11, RPL7L1, RPS2, RSPH4A, S100G, S100P, SAPCD1, SDSL, SELE, SERPINB8, SFT2D1, SH3TC1, SIRPD,
SKOR2, SLC10A1, SLC1A7, SLC22A13, SLC22A16, SLC2A7, SLC37A4, SLC39A12, SMIM20, SNRPB, SNRPF, SNX31, SOX9, SPANXC, SQOR, SRGN, ST6GALNAC1, STK16, STYX, SUMO3, SUPT20HL1, SYT17, TAFA3, TAS2R3, TBC1D8,
TBXT, TEKT2, THADA, THBD, THBS2, THEMIS, TMEM132C, TMEM41B, TMEM71, TNFRSF9, TNKS, TNNC2, TPTE, TREM2, TRIML1, TRPM1, TSLIG3C, TTR, UBE2D2, UPB1, UTS2R, VN1R5, VSX2, WDR11, XCL1,
XPNPEP2, ZC3H12D, ZFPM1, ZNF436, ZNF678, ZP1

Silenced gene: MTRES1
